Organism: Homo sapiens
Source: BioGRID ORCS
Library: GECKO v2 (CRISPRn, knockout, Cas9)
Format: Pool, positive selection
Genes scored: 19049
Analysis: Robust-rank aggregation (RRA)
Hit criterion: Score.1 (RRA rank) <= 1000.0
Study: Daniloski Z (2020), PMID 33147445

Hits (999):
VPS35, ATP6AP1, SNX27, ATP6V0C, ATP6V0B, ATP6V1G1, ATP6V1B2, ACE2, ATP6V0D1, SPEN, VPS29, ACTR3, ATP6V1H, ATP6AP2, ATP6V1E1, VMA12, RAB7A, PPID, COMMD3, COMMD2, TOR1AIP1, COMMD3-BMI1, ATP6V1A, PIK3C3, CTSL,
VPS26A, CCDC22, ARPC4-TTLL3, SLTM, POLE2, ACTR2, WDR81, ARPC3, UVRAG, CNOT4, ACP5, MRPS27, DPM3, CC2D2B, C11orf96, MDFI, ATL1, RAET1G, COMMD4, ATP6V1C1, SFN, VMA22, EIF4A3, KCNIP2, ERMP1,
ARPC2, S1PR5, SMARCB1, CIMAP1A, NAT8, LIN52, SOCS1, KRTAP9-6, ATAD3C, WASHC4, NBPF4, NBPF6, LPCAT2, LGALS1, CCZ1B, RACK1, EPHX3, ARID1A, CEP104, MISO1, RSRP1, ARPC4, AK6, TNKS, HNRNPC,
NECAP2, CLDN14, KPLCE, MBD6, GFER, GALNT17, SAMSN1, H3C8, MCM3AP, CCDC71L, SRD5A1, UBC, RNF125, SEC22A, CCDC93, OR2T11, PRMT7, IQCN, CAVIN2, STX7, CAPN7, CCDC77, KLHL28, NARS1, PCID2,
LOC100289561, FBXO27, SF1, PLXNB3, SAP30L, TBXAS1, KLC4, KCTD3, CATSPERB, CFAP77, NHERF2, GOLPH3, RPS19BP1, BOC, MYMK, SCGB2B2, DEPDC1B, AGAP3, TMEM82, WFDC9, SRXN1, IL37, SLC37A1, NRAP, SLC29A4,
ADSS2, OTOS, TMED9, THBD, SLC35A2, ACAD10, SGO1, VPS11, MRPL37, ACSL3, BECN1, POLR3A, NELL1, SHMT1, ADAD2, MRPS30, DSTYK, FHL5, OR5D13, SLC39A10, CENPV, AKT1S1, CIMIP2B, OR6Q1, ANKLE2,
OGG1, IL2, PRR19, MAST4, CDK5, CHST14, TMEM47, EZH1, FUT5, HIGD1A, SRSF6, ALX3, WDR91, HES7, CALCOCO2, IPO7, COG3, RSRC1, CASP5, EPPK1, FITM1, NCOA5, COG8, CERS1, THEM6,
NKX6-3, AGXT, TPR, PGBDF, E2F3, VPS54, GAS8-AS1, VMA21, C1orf115, KLHL8, SMC2, FANCG, RPN2, ACVR1C, SMCR8, SLC46A1, SUSD4, SERPING1, OR10Q1, ZNRD2, CLXN, KRT19, GALT, SNTN, TMEM243,
SYCP1, PTK6, MYH15, MID2, NPAS1, CABP2, ARHGAP19, GPR15, FBXO33, CEP97, JUN, ZBTB48, RNF114, ACOT6, CIMIP4, OLFML2A, MACO1, GMPPA, UBE2R2, MMP12, ZC3H7A, LARP7, OR2T4, GAN, OR6C1,
ARL8B, ATOH1, SH3RF3, BCL7C, LNPEP, TANC2, TRIM40, SMAD5, EMILIN3, PMFBP1, MX2, FGFR4, CAVIN1, PDSS1, ENY2, DEXI, KLK12, DEPDC5, COX8C, BRK1, ARHGAP35, NVL, PRMT6, GNRH1, KCNG2,
INO80E, MRGPRX3, ZPLD1, C8B, SLC7A9, C1orf52, VPS18, SLC7A2, SLC6A9, SLC26A10P, ZNF124, WDR17, HACL1, TMPRSS3, MAP7D3, DMBX1, PSPH, DYNLT4, OR4M2, EIF5B, EIF3I, EEF1B2, SLC25A42, TINAGL1, SACK1G,
AP2A2, HDAC9, SOX14, TRIM58, WFDC13, SUB1, KPNA4, ABCF1, FAM174C, MIR1-1HG, GNPTAB, RAD54L, ASPDH, PSORS1C2, TXK, DUS1L, MRPS24, CPLX3, MTRNR2L8, ZDBF2, PLAAT4, CCL20, SETBP1, C5orf34, AK3,
PTCD1, C8orf44-SGK3, NECTIN3, TNFAIP8L2-SCNM1, CPN2, VPS35L, SIGMAR1, MAP3K11, ZNF700, FAM120B, GLTP, SLC37A2, ABCB10, PAX7, SLC75A1, LRAT, CATSPER4, SNRNP200, ATP6V1D, PRKCA, GPR12, TM9SF2, COMMD10, LRRN2, KRTAP21-3,
SPMIP5, PGD, ZNF626, ARPP19, SYNE1, MCM10, UBXN2B, RTP1, KIF5C, PLPP5, ACTG2, DSCAML1, CIDEC, NME8, CPTP, IL12A, AP4B1, ZNF382, UBE2V2, MRPL20, SLCO2A1, ZNF300, F2R, GTPBP4, C8orf48,
PTCD2, ZNF331, HBQ1, MORC1, BCDIN3D, PLBD1, PROSER2, ZNF641, MIXL1, GAMT, POLR3C, LDHB, ATF5, CD81, P3H1, REG1A, CFAP410, PHTF1, COG4, ZNF414, CCT4, C19orf53, UNC5D, MRPS23, CCDC92,
CFAP418, H3C10, HSD17B8, ADGRF5, ALG14, TTLL1, SHCBP1L, PRSS33, TMEM105, COX17, COPZ2, VPS26C, CARD19, IQSEC1, NSD2, POC1A, DHX9, SGCZ, DDN, PEX11G, KLK14, MXRA5, MYO7B, TPCN1, WDR7,
NUPR1, LIMA1, SPTBN5, SLC6A16, SH3BGRL, ZNF655, CIAO3, NAGPA, OR8K3, HSPBAP1, SPOCK3, PLRG1, PRMT8, TNFRSF12A, ARR3, GRID1, RNF183, MYL6, FUT2, OPN1LW, CLCN6, MARK1, ABHD6, BAX, PKNOX1,
ZSCAN30, ARRDC3, TMEM41B, SLC16A14, PHF3, TGFB2, CNMD, FAM162A, DDX18, GPATCH1, GLUD2, TNS4, AAK1, DSE, RAB11FIP1, IL12RB2, RETREG2, ROPN1L, B3GALT2, POPDC3, LCAT, COG7, EEF2, AIM2, RTF1,
SLC35B2, ATL2, ZNF273, SSH1, ACRV1, ACKR2, ANKRD36, KCNA4, OTUD7B, TRIM23, TSHZ2, EPOR, PRAMEF22, RASAL1, SOCS7, FCAMR, LRRC8D, PSD3, GSKIP, CUL3, CACNG2, LAIR2, OR10AG1, GOLGB1, ADARB1,
WDR20, DDX51, COL3A1, ITPRIPL1, BAD, IQCH, ALPP, BICDL1, SLC16A3, INHBC, HNF1A, FBLN5, ALDH18A1, CFHR1, SPRR1B, DIAPH2, MGAM, ZNF644, TCEANC, PSMC3IP, NIPSNAP3A, CDC42EP1, MAMLD1, TMEM147, CER1,
FCRLA, C11orf21, SPATA31A6, CTIF, DBF4B, PCNX3, PCSK9, NR2F6, ENTHD1, ANKRD10, OSGIN1, OR6A2, CXCR6, PLBD2, KHDRBS2, VSIG1, CCND1, MRI1, ADCK1, NXF1, BPIFA2, UBE4A, PRKD2, ZNF671, DYRK3,
RAB34, C1orf210, GUK1, REX1BD, B3GNT9, ST3GAL3, LSM6, ECM2, CHEK2, SRD5A3, PLGRKT, SLC35A1, NUMB, ZNF253, EYA3, NGRN, CPM, AMPD2, KIF2C, RO60, HOXD13, TOMM40L, TNS1, SPDYA, XPNPEP2,
S1PR2, SRSF3, UCK2, SWSAP1, EREG, MS4A10, NUP50, HMGB4, DACT3, AGER, GPR158, ZNF322, MSANTD2, NOX4, ETV1, PLOD1, PIP4P1, PVALB, CDKN1C, CNNM3, NTMT1, GUSB, BCAN, CLTA, USP28,
IL27RA, OTUD5, SNX14, C1orf94, FAM131A, C1QTNF7, ELOVL1, CCT8L2, GJA4, MPST, PNMA2, GSTO2, TNFSF18, PRKAA1, TRAPPC12, KLHL9, SPRED3, VSTM2B, PDCD1, RHOJ, NEFL, DCAF13, HOXD12, TMEM179B, TUSC3,
C22orf39, TSC1, INPP4B, MIA2, PGPEP1, PABIR2, H3-5, GPX3, CHMP4C, CCNI, NUFIP1, EPS8L3, ELP1, UQCC3, CHD5, EDARADD, RPL11, SGCG, ZBTB8B, HTRA3, ACKR5, RNF139, TTC21B, SYNGAP1, CCDC85A,
ACYP2, EPHX1, KIF2A, MILR1, AMDHD2, ABRAXAS1, IGFBP3, STIMATE-MUSTN1, AATF, OR2B11, ZBTB21, ZNF101, ALG6, MAPK8IP2, CPB1, TBCEL, TRPC4, NUTF2, ZNF248, ZBTB40, DCAF8L1, GHDC, CDRT15, FER, PPP1CB,
MORN3, CFAP52, TRMT112, CNTROB, H2BC9, KCNE1, SLC25A33, ANKRD54, GAL3ST2, CPNE6, SLC25A31, KLKB1, STRA8, MLKL, CACNA2D1, OR5B2, RBM15, PSTPIP1, RPA1, GALE, CYP11B2, FOXI3, TLE3, SPATA12, MTRNR2L2,
NPAP1, MOB3B, PRAF2, TMC4, C2CD3, KLHL15, EPHB4, PARG, HPDL, AGTR1, POLR1D, BCORL1, CS, NAA11, OR8B3, LIPC, DNAL4, IL27, PCK1, HTR1E, FDPS, DNAJC5, COX6C, AADAT, ODAD4,
VPS41, COX5B, SON, CASQ2, INSYN2B, QPCTL, TSPAN9, UBFD1, SLC10A5, HUS1, MEOX1, FAP, IL17D, KCTD8, BHLHE41, MAX, MALL, THAP12, WDR47, WDR18, TRUB1, COX6B1, ANTXR2, RANBP9, CLEC16A,
GSTCD, ENAH, TECR, HP1BP3, CCDC68, LYRM2, CCIN, TRA2B, LIMS2, SEC31B, ERAP2, PIWIL3, ATP5MF-PTCD1, HIPK3, CD7, ZNF792, NDUFA3, ZNF529, AMOTL2, PI3, AREL1, OR8U3, CCN6, DIDO1, CIMIP1,
CLASP2, HSDL1, EPB41, NODAL, PSEN1, MTHFD1L, TEX44, SIRPG, VSIG2, EBF2, NIT2, TRAK1, REV1, LDOC1, ZNF195, LAMC3, LIG3, CYP4F12, PDF, WNT16, TAF1L, DCUN1D4, KCNJ11, DERL1, STARD13,
LRRC20, ENSA, PPP3CB, RPS6KA4, NPC1, OR10Z1, TMEM117, CHADL, TP53BP2, SFTPA1, HTR1A, SNRPC, CD96, ARHGAP22, GAB4, SPSB4, TSGA10, CCL13, TNNT3, NYAP2, OVOL3, SOX12, IRX3, TRHDE, DOK7,
BPIFB2, LATS2, TMEM86A, PRKX, TAS2R14, ECI1, RAB3D, RNASE1, BLTP2, BFSP1, HHIPL2, SPACA3, GDF1, TPD52L1, ITGB1BP1, SCARF2, NUDCD3, RABL2B, GPR17, WASHC2A, COX4I1, RBM18, TUBB2B, DCST1, ARFRP1,
SMIM12, IFNE, RRAGA, NFKBIL1, CHPF, CSNK2A3, TIGD1, NUAK2, VPS13D, ADCK2, RSPH1, TIGD5, HS2ST1, STEAP1, COL9A2, ZBED1_Y, ZBED1_X, RNF34, REEP4, FOLR3, BCL2L13, CDT1, SH3BP1, SLC38A8, LAMP5,
LMAN1L, CSF3R, ZNF556, KRTAP4-2, SNTA1, DFFA, FZD8, PCNT, CDKN2D, KIAA1191, NF2, TXLNA, PRR9, OR2T35, BRWD1, NFATC2, PPIAL4F, MOB3C, GPD1L, TRIM33, GIMAP1, CCDC102B, TSPAN11, EYA2, POU3F2,
GBE1, RRAGB, SNAP47, FMN2, SCEL, OR56A5, CORO2A, DOCK6, ME2, KLHL35, NPY4R, RASL10B, MAN2B1, OR2C1, TIMM9, MFAP3L, LRRC15, ARHGEF18, PTGES, TIPARP, TRIP11, TENT5D, WASHC2C, ARL15, GPR52,
CDC25A, FAM234B, LAPTM5, RGS13, ANG, ZNF345, UPK3BL1, ZNF227, CPA3, ANKRD50, CD320, SMIM10, HEBP1, SCAF8, MYZAP, GCOM1, TIE1, STEAP2, GLT8D1, TST, TMEM263, OR2Z1, KCNQ2, CA5B, LIN28B,
NLK, RPS6KL1, CSN1S1, ARAP2, ZNF222, AMBN, WAC, CCK, TASP1, FRMD8, TMEM185A, KRTAP4-4, PTCHD4, SPEF2, AHNAK2, ETV7, POLD1, EPHA3, RBL2, PRAMEF15, PRAMEF9, PHLDA1, TAOK2, ZNF763, PTPRK,
PTK2B, AFG1L, CDH20, RBM23, HOXB1, PTH2, HOXA3, HEYL, PLP2, FIGN, SDK2, EXO5, MAP3K5, INSIG2, RRAGC, HBE1, SALL3, RPTOR, PRKN, ADAM10, RPL13, RGR, FABP4, UBTF, ABCC5,
RAB11FIP2, SPHK2, TMEM115, SLC22A5, RTN3, RTN4R, CENPF, ALDH16A1, RNF146, EFCAB5, FGF22, H2AC17, DCLK1, FNDC11, ZMYND8, ATOSA, MAFB, EMC10, C8orf58, ERAS, LDB2, MINK1, TLL2, LINC02914

Screen: Increased resistance to virus in A-549, Virus: SARS-CoV-2 (isolate USA-WA1/2020) 0.01 MOI
The low viral dose screen involved infecting cells at a low MOI (0.01) to identify pro-viral host genes that confer resistance when knocked out. These are indicated by a positive score for enrichment.  The authors identified ~1,000 genes with significant RRA enrichment (p < 0.05).
Cells: A-549 (Lung Cancer Cell Line)
Setup: Virus Exposure, 6 Days, Virus: SARS-CoV-2 (isolate USA-WA1/2020) 0.01 MOI
Phenotype: response to virus
